Gene list: LJP006 HME1 24H-lapatinib-10
Species: Homo sapiens
Database: Enrichr library LINCS L1000 Chem Pert
Set type: genes differentially expressed after treatment with a drug or compound
Resource: https://clue.io/

Up-regulated or higher (80):
- ACKR3 (atypical chemokine receptor 3)
- ADA2 (adenosine deaminase 2)
- AKR1B10 (aldo-keto reductase family 1 member B10)
- AKR1C2 (aldo-keto reductase family 1 member C2)
- ANXA4 (annexin A4)
- ASS1 (argininosuccinate synthase 1)
- ATF3 (activating transcription factor 3)
- AVPI1 (arginine vasopressin induced 1)
- BLVRB (biliverdin reductase B)
- C1R (complement C1r)
- C1S (complement C1s)
- CD14 (CD14 molecule)
- CD24 (CD24 molecule)
- CD55 (CD55 molecule (Cromer blood group))
- CDKN1C (cyclin dependent kinase inhibitor 1C)
- CFD (complement factor D)
- CRYAB (crystallin alpha B)
- CTSD (cathepsin D)
- CTSS (cathepsin S)
- CTTN (cortactin)
- DAPK1 (death associated protein kinase 1)
- DCN (decorin)
- EFNA1 (ephrin A1)
- FADS1 (fatty acid desaturase 1)
- FBLN1 (fibulin 1)
- FTH1 (ferritin heavy chain 1)
- GCLC (glutamate-cysteine ligase catalytic subunit)
- GGT1 (gamma-glutamyltransferase 1)
- GM2A (ganglioside GM2 activator)
- GNAI1 (G protein subunit alpha i1)
- GPNMB (glycoprotein nmb)
- GRN (granulin precursor)
- HMOX1 (heme oxygenase 1)
- HSPA1A (heat shock protein family A (Hsp70) member 1A)
- HSPA6 (heat shock protein family A (Hsp70) member 6)
- HSPB8 (heat shock protein family B (small) member 8)
- ICAM1 (intercellular adhesion molecule 1)
- ID3 (inhibitor of DNA binding 3)
- IFI30 (IFI30 lysosomal thiol reductase)
- IFI6 (interferon alpha inducible protein 6)
- ISG15 (ISG15 ubiquitin like modifier)
- KLF4 (KLF transcription factor 4)
- MATN2 (matrilin 2)
- MGP (matrix Gla protein)
- MME (membrane metalloendopeptidase)
- MTSS1 (MTSS I-BAR domain containing 1)
- MXI1 (MAX interactor 1, dimerization protein)
- MYL9 (myosin light chain 9)
- NEAT1 (nuclear paraspeckle assembly transcript 1)
- NFIL3 (nuclear factor, interleukin 3 regulated)
- NFKBIA (NFKB inhibitor alpha)
- NUPR1 (nuclear protein 1, transcriptional regulator)
- OSR2 (odd-skipped related transciption factor 2)
- PAN2 (poly(A) specific ribonuclease subunit PAN2)
- PAPSS2 (3'-phosphoadenosine 5'-phosphosulfate synthase 2)
- PLBD1 (phospholipase B domain containing 1)
- PRSS8 (serine protease 8)
- PSAP (prosaposin)
- QPRT (quinolinate phosphoribosyltransferase)
- RHOBTB3 (Rho related BTB domain containing 3)
- RRAGD (Ras related GTP binding D)
- SC5D (sterol-C5-desaturase)
- SCD (stearoyl-CoA desaturase)
- SCPEP1 (serine carboxypeptidase 1)
- SLC67A1 (solute carrier family 67 member 1)
- SOD2 (superoxide dismutase 2)
- SPINK2 (serine peptidase inhibitor Kazal type 2)
- SPON2 (spondin 2)
- SQLE (squalene epoxidase)
- SQSTM1 (sequestosome 1)
- TCEAL9 (transcription elongation factor A like 9)
- TFDP2 (transcription factor Dp-2)
- TMEM45A (transmembrane protein 45A)
- TMT1A (thiol methyltransferase 1A)
- TNFSF10 (TNF superfamily member 10)
- TNFSF13 (TNF superfamily member 13)
- TPD52L1 (TPD52 like 1)
- TSC22D3 (TSC22 domain family member 3)
- TSPAN31 (tetraspanin 31)
- ZNF91 (zinc finger protein 91)

Down-regulated or lower (66):
LBR AURKB HJURP CD59 IL1R2 GTSE1 ENPP2 TCL1A DEPDC1 IGL CDK1 ZWINT DCK CDCA3 CCNF KIF18B CCL19 TGFBR2 STMN1 BIRC5 PAX5 TPX2 UAP1 NEK2 H4C3
IFRD2 CBFB STEAP1 LTF LRIG1 KIF4A MARCKSL1 UBE2S MYCBP BUB1 TACC3 AURKA MYBL1 SPRY2 PTGS2 PLK1 CENPF CENPA SUV39H1 MKI67 KIF14 POSTN CCNA2 CDCA8 UBE2C
RRM2 CDC25A MYO10 ASPM KIF20A SHCBP1 DUSP6 SFRP1 CCND1 SPP1 SOX9 MAP4K4 XYLT1 IARS2 PHLDA1 YKT6
